# Neurodegeneration Link Frontotemporal Dementia GSE98875 1

Organism: Mus musculus
Source: Enrichr library RNAseq Automatic GEO Signatures Mouse
Set type: genes differentially expressed between conditions of a GEO RNA-seq study

Up-regulated or higher (250):
A2m, A730049H05Rik, Acod1, Adam8, Adamts1, Adm, Aff1, Ahnak, Ahnak2, AI607873, Akap12, Akr1b8, Amotl1, Ampd3, Anxa2, Apod, Aqp4, Arpc1b, Dok1, Aspg, Atf3, B4galt1, Bcl2a1a, Bcl2a1b, Bcl2a1d,
Bcl3, C3ar1, C4b, C5ar1, Capg, Ccl11, Ccl12, Ccl2, Ccl3, Ccl4, Ccl7, Ccl9, Ccn1, Ccn2, Ccn5, Ccr1, Cd109, Cd14, Cd244a, Cd300lf, Cd44, Cd63, Cd9, Cdkn1a, Cebpd,
Ch25h, Clcf1, Clec5a, Clec7a, Cnn3, Col16a1, Col5a3, Crispld2, Crtam, Csf2rb, Csf2rb2, Csrnp1, Cst7, Ctla2a, Ctla2b, Ctsc, Cxcl1, Cxcl10, Cxcl2, Cybb, Cybrd1, Cyp21a2-ps, Dab2, Ecel1, Elf4,
Emp1, Erdr1x, Esr1, Fas, Fbl-ps2, Fcgr2b, Fcgr4, Fgfr4, Fgl2, Fgr, Fhad1, Fkbp5, Flnc, Gal, Galnt15, Gbp2, Gbp3, Gdf15, Gdnf, Gfap, Gfra1, Gldn, Glipr2, Glis3, Gm14292,
Gm20521, Gm28539, Gpnmb, Has2, Havcr2, Hbegf, Hcar2, Hif3a, Hk2, Hmcn2, Hmga1b, Hmgb2, Hmox1, Hspb1, Icam1, Ifi205, Ifi211, Ifit1, Igfbp3, Il11, Il13ra1, Il1a, Il1r1, Impdh2-ps, Itga5,
Itih4, Klk9, Kpna2rt, Layn, Lcn2, Lgals3, Lif, Lilrb4a, Lilrb4b, Lox, Loxl1, Lpl, Ltbp2, Maff, Map3k6, Mmp3, Ms4a4a, Msn, Msr1, Mt1, Mt2, Mylk2, Myo3b, Nedd9, Nes,
Nfkbia, Nfkbiz, Nipal1, Myc, Nup62cl, Nupr1, Odc1, Osm, Osmr, P2ry2, Palld, Pappa, Parp3, Pdlim4, Pgr15l, Phox2a, Pim1, Plaur, Plce1, Plek, Plekhg2, Plet1, Plin4, Postn, Ppl,
Pros1, Prss23, Ptx3, Rab20, Rflna, Rgs1, Rhbdf1, Rhoj, Rnf125, Zfp36, RP24-560O24.2, Runx1, S100a10, S100a11, S100a4, S1pr3, Saa3, Sbno2, Scgb3a1, Sdc4, Serpina3h, Serpina3i, Serpina3m, Serpina3n, Serpine1,
Serpinf2, Spp1, Slc10a6, Slc14a1, Slc15a3, Slc22a4, Slc39a14, Slc43a3, Slc5a3, Slfn2, Smim3, Socs3, Sox11, Sphk1, Spsb1, Srgn, Stx11, Tagln2, Tcf24, Tead1, Tent5b, Tgfbi, Tgif1, Tgm1, Thbs1,
Thbs4, Timp1, Tiparp, Tlr13, Tlr2, Tlr7, Tm4sf1, Tmem252, Tnc, Tnf, Tnfrsf12a, Tnfrsf1a, Tnfsf11, Tnfsf8, Tnfsf9, Tnn, Tpm4, Trem1, Trh, Trim30d, Tuba1c, Tubb6, Vim, Wwtr1, Zbp1

Down-regulated or lower (250):
1110032F04Rik, 1700003E16Rik, Abcb9, Abcc8, Abhd8, Actl10, Adra1b, Adra1d, Adrb3, AI464131, AI854703, Ak4, Akt2-ps, Alad, Alpl, Amigo1, Ankrd34a, Apln, Aqp6, Arhgap33, Arhgdig, Ascl1, Atp2b4, B4galt2, Bbln,
BC030499, Bcorl1, Btbd17, Btn2a2, C130074G19Rik, C1qtnf4, Cacna1i, Cacng3, Calb2, Calhm2, Camkk2, Catsperz, Cbfa2t3, Cbln2, Ccdc184, Cckbr, Cd209a, Cd209f, Cd34, Cd6, Cdc42ep2, Chrm3, Chrm4, Chrna4, Cited4,
Clec18a, Cmtm5, Cntnap1, Cobl, Cpne9, Crhr1, Crybb1, Cspg5, Cux2, Cxcl12, Cyp11a1, Cyp4f15, Cys1, Cytl1, D430041D05Rik, Dact2, Dact3, Dbp, Ddit4l, Dipk1c, Dkkl1, Dlk2, Dlx1, Dmtn, Doc2a,
Ephb3, Ephb6, Epop, Etl4, Etnk2, Exd2, Extl1, Fabp3, Faim2, Fam180a, Flrt1, Fmod, Fn3k, Fndc8, Fxyd7, Gabrd, Gamt, Gdf1, Gfra2, Gjc2, Gkn3, Gm10401, Gm11223, Gm12537, Gm15772,
Gm19587, Gm2316, Gm4294, Gm4735, Gm8355, Golga7b, Golt1a, Gpr150, Gpr17, Gpr61, Grm2, Gstt1, Ngb, Gucy1a1, H2bc12, H2bc18, Hba-a1, Hba-a2, Hbb-bs, Hbb-bt, Hcar1, Hdac11, Hdhd3, Hes5, Hipk4,
Hjv, Hrh1, Igf2, Igfbp6, Il17d, Insc, Islr, Itpka, Jph4, Kcna6, Kcnh3, Kcnh4, Kcnj12, Kcnj9, Kcnk4, Kcnv1, Kctd21, Krt12, Lamp5, Ldb2, Lemd1, Limk1, Lin7b, Lrfn1, Ltk,
Ly6g6f, Lypd1, Magix, Map3k12, Map6d1, Mdfic2, Mfge8, Mgst3, Mpp2, Mpped1, Mrpl48-ps, Mtfp1, Myl6b, Myoc, Mypop, Nanp, Nat8l, Necab3, Neurl1b, Nhlh1, Nhsl3, Npy1r, Nrarp, Opalin, Or4d1,
Otof, Panx2, Paqr7, Phyhip, Pigz, Pknox2, Pla2g4b, Plk5, Pllp, Plppr3, Plxdc1, Ccn3, Pomc, Pou3f2, Prr18, Prr36, Psrc1, Pvalb, Pygm, Rab11b-ps2, Rab3b, Ramp3, Rasal1, Rasgef1c, Rhbdl1,
Rhobtb2, Rims3, Cck, Rita1, Rspo1, Rtn4r, Rusc1, Satb2, Scn2b, Scrt1, Septin5, Sgpp2, Slc13a4, Slc19a3, Slc22a3, Slc22a6, Slc22a8, Slc30a2, Slc30a3, Slc6a11, Slc6a13, Slc8a2, Smim17, Sncb, Sox8,
Spata2l, St6gal2, Stmn1, Stx1a, Susd2, Syt17, Tbc1d30, Tbr1, Tcap, Tgm3, Tmem121b, Tmem132a, Tmem145, Ttc9b, Tuba4a, Tubb3, Tyro3, Ugt8a, Vwa5b1, Wnt4, Wnt6, Wnt9a, Zbtb9, Zfp296, Zfp853

Study: GSE98875
